Gene list: CPC010 HCC515 6H-BRD-U86222656-10.0
Species: Homo sapiens
Database: Enrichr library LINCS L1000 Chem Pert
Set type: genes differentially expressed after treatment with a drug or compound
Resource: https://clue.io/

Up-regulated or higher (88):
- TBC1D1 (TBC1 domain family member 1)
- HNF4G (hepatocyte nuclear factor 4 gamma)
- DGCR11 (DiGeorge syndrome critical region gene 11)
- EDA (ectodysplasin A)
- NSDHL (NAD(P) dependent 3-beta-hydroxysteroid dehydrogenase NSDHL)
- NREP (neuronal regeneration related protein)
- ACAN (aggrecan)
- ITGA2B (integrin subunit alpha 2b)
- OAT (ornithine aminotransferase)
- ANXA2P1 (annexin A2 pseudogene 1)
- CAPRIN1 (cell cycle associated protein 1)
- PSMA2 (proteasome 20S subunit alpha 2)
- GTF2H3 (general transcription factor IIH subunit 3)
- CEP76 (centrosomal protein 76)
- RRAGA (Ras related GTP binding A)
- NR0B1 (nuclear receptor subfamily 0 group B member 1)
- HSP90B1 (heat shock protein 90 beta family member 1)
- DTL (denticleless E3 ubiquitin protein ligase adapter)
- HAVCR1 (hepatitis A virus cellular receptor 1)
- COL4A3 (collagen type IV alpha 3 chain)
- WFDC8 (WAP four-disulfide core domain 8)
- UBE3B (ubiquitin protein ligase E3B)
- SIRT3 (sirtuin 3)
- PCLAF (PCNA clamp associated factor)
- ZNF586 (zinc finger protein 586)
- EN1 (engrailed homeobox 1)
- TOX4 (TOX high mobility group box family member 4)
- OR10J1 (olfactory receptor family 10 subfamily J member 1)
- APBB2 (amyloid beta precursor protein binding family B member 2)
- PLCE1 (phospholipase C epsilon 1)
- BAX (BCL2 associated X, apoptosis regulator)
- NOTCH1 (notch receptor 1)
- LILRB3 (leukocyte immunoglobulin like receptor B3)
- ARHGAP35 (Rho GTPase activating protein 35)
- OLFML2B (olfactomedin like 2B)
- CAPN10 (calpain 10)
- HIGD2A (HIG1 hypoxia inducible domain family member 2A)
- CD4 (CD4 molecule)
- CCL25 (C-C motif chemokine ligand 25)
- LMNB2 (lamin B2)
- FBXL12 (F-box and leucine rich repeat protein 12)
- FRZB (frizzled related protein)
- CALM3 (calmodulin 3)
- MYO10 (myosin X)
- DUSP5 (dual specificity phosphatase 5)
- CPD (carboxypeptidase D)
- ST8SIA3 (ST8 alpha-N-acetyl-neuraminide alpha-2,8-sialyltransferase 3)
- ATP1B2 (ATPase Na+/K+ transporting subunit beta 2)
- TMEM156 (transmembrane protein 156)
- TADA3 (transcriptional adaptor 3)
- ADCY2 (adenylate cyclase 2)
- UTP14A (UTP14A small subunit processome component)
- PAX4 (paired box 4)
- DVL1 (dishevelled segment polarity protein 1)
- TCP10L3 (t-complex 10 like 3 (pseudogene))
- CCR9 (C-C motif chemokine receptor 9)
- KIF18B (kinesin family member 18B)
- LMX1B (LIM homeobox transcription factor 1 beta)
- ARHGAP33 (Rho GTPase activating protein 33)
- FOXC2 (forkhead box C2)
- IGHM (immunoglobulin heavy constant mu)
- HSPH1 (heat shock protein family H (Hsp110) member 1)
- RFC5 (replication factor C subunit 5)
- NR0B2 (nuclear receptor subfamily 0 group B member 2)
- HUS1 (HUS1 checkpoint clamp component)
- AASS (aminoadipate-semialdehyde synthase)
- DICER1 (dicer 1, ribonuclease III)
- C5 (complement C5)
- PWP1 (PWP1 homolog, endonuclein)
- KNL1 (kinetochore scaffold 1)
- BSPRY (B-box and SPRY domain containing)
- CUL4B (cullin 4B)
- JPT2 (Jupiter microtubule associated homolog 2)
- TLCD3A (TLC domain containing 3A)
- TRIM13 (tripartite motif containing 13)
- CFAP68 (cilia and flagella associated protein 68)
- CENPC (centromere protein C)
- TANC2 (tetratricopeptide repeat, ankyrin repeat and coiled-coil containing 2)
- AK2 (adenylate kinase 2)
- HOMER2 (homer scaffold protein 2)
- CEP104 (centrosomal protein 104)
- HIGD1B (HIG1 hypoxia inducible domain family member 1B)
- PTK2B (protein tyrosine kinase 2 beta)
- DMWD (DM1 locus, WD repeat containing)
- CD44 (CD44 molecule (IN blood group))
- PROM1 (prominin 1)
- DTNA (dystrobrevin alpha)
- SUB1 (SUB1 regulator of transcription)

Down-regulated or lower (37):
- ACAT1 (acetyl-CoA acetyltransferase 1)
- ACSBG1 (acyl-CoA synthetase bubblegum family member 1)
- ADIPOR2 (adiponectin receptor 2)
- ADM (adrenomedullin)
- AGGF1 (angiogenic factor with G-patch and FHA domains 1)
- ARHGAP35 (Rho GTPase activating protein 35)
- ARMH3 (armadillo like helical domain containing 3)
- ASMT (acetylserotonin O-methyltransferase)
- ATXN7L1 (ataxin 7 like 1)
- AURKA (aurora kinase A)
- BEX4 (brain expressed X-linked 4)
- BNIP3L (BCL2 interacting protein 3 like)
- CA4 (carbonic anhydrase 4)
- CALU (calumenin)
- CASP10 (caspase 10)
- CDC42BPA (CDC42 binding protein kinase alpha)
- COG7 (component of oligomeric golgi complex 7)
- CPNE6 (copine 6)
- CRB1 (crumbs cell polarity complex component 1)
- CRYZL1 (crystallin zeta like 1)
- CYP2A7 (cytochrome P450 family 2 subfamily A member 7)
- CYP3A4 (cytochrome P450 family 3 subfamily A member 4)
- DYNLL1 (dynein light chain LC8-type 1)
- GABRA4 (gamma-aminobutyric acid type A receptor subunit alpha4)
- GATA3 (GATA binding protein 3)
- GGA2 (golgi associated, gamma adaptin ear containing, ARF binding protein 2)
- GNAS (GNAS complex locus)
- HAMP (hepcidin antimicrobial peptide)
- HDAC6 (histone deacetylase 6)
- KCND3 (potassium voltage-gated channel subfamily D member 3)
- KRT31 (keratin 31)
- METTL4 (methyltransferase 4, N6-adenosine)
- PIK3R4 (phosphoinositide-3-kinase regulatory subunit 4)
- RPAP1 (RNA polymerase II associated protein 1)
- SLC25A14 (solute carrier family 25 member 14)
- SMNDC1 (survival motor neuron domain containing 1)
- STAT5B (signal transducer and activator of transcription 5B)
